Organism: Homo sapiens
Source: Harmonizome dataset LINCS L1000 CMAP CRISPR Knockout Consensus Signatures
Set type: gene perturbation
Association: gene-gene associations by differential expression of gene A following perturbation of gene B
Measurement: gene expression by L1000 assay

Increased expression (249):
CHAC1, EGR1, BAMBI, EGR3, BTF3P11, TUBB6, STOM, ASS1, CITED2, MCOLN1, GAL, BIK, ADAMTS1, DUSP5, NRCAM, MET, CADM1, TFPI2, HSPB1, GNG11, GULP1, H2AC6, GRB7, CA2, SERPING1,
STC1, SLC39A14, CYP1B1, HSPA1A, DNM1L, CPM, SORBS2, MIR22HG, CCN2, CCND1, H2BC12, ADM, PTGES, CTNNAL1, CCL2, ATF3, ELL2, C1R, BPGM, SERPINE2, TFPI, UGDH, TFRC, SOCS2, CLDN7,
SLC7A5, CLU, FKBP11, AKAP8, CXCL2, STC2, VCAM1, IL32, ID2, JCHAIN, ASNS, POU2AF1, GEM, MYO1B, DDX10, H2BC5, RBPMS, TPD52L1, FRZB, TNFRSF12A, GALNT3, PERP, CAV2, GPRC5A, NEAT1,
CXCL9, NT5E, PDGFA, ERAP2, SPTAN1, CKS2, PLAU, HACD3, DSP, AREG, CD69, GRB14, RASGRP1, ITGA6, SLC38A2, SLPI, PDZK1IP1, CHPT1, RDX, HBD, AKR1C3, SOX9, CXCL1, FST, PSAT1,
PTHLH, DNAJA3, GPX3, AKAP8L, ALDH8A1, RHOF, EFEMP1, UBE2J1, BIRC3, NEU1, BPHL, HTR2B, AMDHD2, RHOD, ZNF83, TIMM22, ZMAT3, THSD7A, SLCO4A1, NUDT4, CRYAB, DCLK1, NR4A1, PTP4A1, HDAC9,
CDK19, HSPB8, AOX1, DMTF1, NUP58, RND3, MEN1, MMP3, SRI, TIPARP, CXCL5, AKR1C2, NUSAP1, DEFB1, CARHSP1, C1S, TUBB2A, TARS1, MMP10, IL6R, SAT1, COCH, TKTL1, AMACR, FBXO11,
ALDH1A3, DRAM1, BHMT2, H1-2, H2AZ2, COMP, MITF, CXCR4, MAP7, GREM1, VEGFC, CLEC2B, DIO1, CERS2, BICC1, PDZK1, KLK10, PPL, SORD, CP, CSGALNACT1, TGM2, H2BC9, OXSR1, AMOTL2,
KCNJ16, DPP4, ANK2, ARHGEF10, REXO2, AKAP12, ALDH1A1, STK17A, PNKP, LEPR, FADS3, IL6, CD44, SATB2, ADH1B, ID4, THBS2, ATP13A3, ITGA8, EEF1A2, SC5D, ANXA3, MPHOSPH8, CENPE, NNMT,
CDV3, HTRA1, ADCY9, LTF, KLF6, CD27, DKK1, SCGB2A2, H2AC8, ADAM9, SCEL, FZD5, CTSA, LPIN1, EPCAM, GAP43, PRDX2, PALLD, RUNX1, EEF1E1, EMC3, LYRM2, FGF18, VDAC1, YTHDF1,
GZMK, RFNG, PMAIP1, BMP6, TM4SF4, TRPM4, HMGCS1, IER2, SLC16A4, CD55, CDCP1, PACSIN2, DNAJB9, GRWD1, EPB41L3, DDIT3, TRIM16, HSPE1, BSG, MPDZ, SEPHS2, CLN5, CGA, ADPRM

Decreased expression (248):
ACAT2, HPGD, PEG3, ACSL5, DHRS2, SPRED2, FXYD6, SELENOW, HOXA5, SPINK1, SERPINA1, ENC1, A2M, HOPX, CRABP2, PLBD1, CEP15, CDC42EP3, ADD3, IFI44, XPNPEP1, PFN2, MX2, SELL, SPARC,
RNASE1, SRGN, AUTS2, CST3, DTX4, CHIC2, CPB1, TDO2, CD93, CYP4B1, PPP1R3C, PCP4, ALDH1A2, MAGEA3, CHST1, LMNB1, EFHD2, TYROBP, APOD, OAS2, FGR, OAS1, CFD, HLA-DPA1, CTSZ,
BST2, KIF20A, NCF2, TMEM45A, SLC7A7, RPS4Y1, CACNA2D2, GPX2, LRRC17, MARCKSL1, CEACAM5, FBP1, GSTA4, MATN2, MS4A6A, SPARCL1, FBXL7, OLFML3, SLC7A8, NTS, FCER1G, CTSS, TMSB15A, CEACAM6, IFI44L,
CPE, CD74, USP18, BEX1, TUBA1A, SEMA3C, ISOC1, RAB15, RRAGA, SFTPA2, CYP2B6, SNAP25, MBOAT7, KAZN, RAB25, AZIN1, FANCL, MT1E, SLC25A14, PTGIS, TADA2A, TES, FPR1, DGKZ, LGALS1,
WDTC1, LTA4H, CLEC7A, QKI, EMP2, HLA-DRA, IFIT1, MLF1, GPSM2, RNASE6, S100A9, HERC5, KRT20, SETBP1, ATP2C2, TMEM14A, RERE, KCTD14, SFRP1, GALNT12, GLB1L2, PTK7, IMPA2, FCGBP, SERPINF1,
TIMELESS, TNS1, PDGFC, KDM1A, OAS3, MT1X, FERMT1, DIPK1A, DENND5A, CBR3, SIDT2, HLA-DQA1, IFI30, MSRB1, TFF3, CTSE, CD300A, MT1G, BCL11A, CD86, KCTD12, MYH11, PRR5L, CDH3, MAOA,
IFT27, CA9, FOXJ3, PPP3CB, COL5A2, CLDN5, NPEPL1, APMAP, STK26, PRKCB, CCR1, AHCYL1, NPC2, APH1A, KRT23, EIF5A, RPA2, PPARG, DES, AKR7A2, HAUS4, TMEM231, GINS1, CX3CR1, CYP39A1,
GAS1, SHQ1, CSTA, PTN, PTPRE, KRT18, EGFL6, MGP, NEO1, MDK, TREM1, MEIS1, CADPS2, PLIN2, ARID4A, MLEC, NAGK, PADI2, EXTL2, TWIST1, HEY1, IGF1, RNF19B, GCA, MYBL1,
NBL1, FAM107A, SEPTIN10, PXMP2, RNPEP, CHP2, GAS2, PLAAT1, LGALS13, ACSL1, NRIP1, DYNC1LI2, SIRT3, CALML3, C5AR1, RAPSN, MYCL, AGRN, ELOVL6, MANSC1, ISG15, GOLPH3L, TRIP13, NOTCH2, TNNI2,
HLA-DRB1, PDE4A, SGPL1, FAR2, BPIFA1, FUT8, MNDA, PAN2, ALDOC, DACH1, ALOX5AP, PIK3C2B, RRM1, NQO1, OSTF1, NEBL, RNH1, ADGRL2, ERBB2, WT1, CIRBP, ATP7A, APLP1

Gene list: ATP1A1
ATPase, Na+/K+ transporting, alpha 1 polypeptide. The protein encoded by this gene belongs to the family of P-type cation transport ATPases, and to the subfamily of Na+/K+ -ATPases. Na+/K+ -ATPase is an integral membrane protein responsible for establishing and maintaining the electrochemical gradients of Na and K ions across the plasma membrane. These gradients are essential for osmoregulation, for sodium-coupled transport of a variety of organic and inorganic molecules, and for electrical excitability of nerve and muscle. This enzyme is composed of two subunits, a large catalytic subunit (alpha) and a smaller glycoprotein subunit (beta). The catalytic subunit of Na+/K+ -ATPase is encoded by multiple genes. This gene encodes an alpha 1 subunit. Multiple transcript variants encoding different isoforms have been found for this gene. [provided by RefSeq, May 2009] (NCBI Entrez Gene Database, 476)
Link: https://ncbi.nlm.nih.gov/gene/476
